Organism: Homo sapiens
Source: Enrichr library Old CMAP
Set type: genes differentially expressed after treatment with a drug or compound
Resource: http://www.broadinstitute.org/cmap/

Up-regulated or higher (100):
CRCP RAD17 PGRMC2 C2CD2L B4GALT4 ASF1A TPT1 SQLE KPTN VPS13D TMEM74B EVI5 RNGTT NUDT11 SEC23B KRIT1 ARSJ ZNF426 CD24 PNPLA4 KLHL20 TCAF1 KLF12 HADHA IRGQ
SEC24D PKNOX2 SHMT1 VIPR1 ZC3H7B BCAS4 MAP7 GOSR2 PCDH7 ATP11B ITGA6 CPNE7 ELOC ZNF768 ASB8 KCTD12 YIPF4 KLF5 ROBO4 DIP2C PPFIA3 ZNF33B STX17 STAG2 TBC1D29P
PTGDS CHMP5 DUSP10 RPL7 MAGEA3 CLN8 TAF12 FSCN1 SLC4A4 TFPI2 FZR1 NOTCH1 WWP1 ZNF79 TRAPPC11 PRDM11 CREBBP SOX13 CDS1 TRIM45 PHF8 TSPAN12 HFE NUMB NUDT2
LOC100287008 UBE3A STAM2 ZNF112 UBE2D1 CLDN11 GIT1 CSTF2T KIAA0232 CLCC1 SUMO4 SOCS6 INTS7 IDS APPL1 ZNF652 C3orf18 FLJ42627 ATP2B1 CIAO1 DNAJC4 EIF1 DTNA DHRS2 HNRNPUL1

Down-regulated or lower (100):
- SRBD1 (S1 RNA binding domain 1)
- GALNT6 (polypeptide N-acetylgalactosaminyltransferase 6)
- RNF141 (ring finger protein 141)
- RTL8A (retrotransposon Gag like 8A)
- NVL (nuclear VCP like)
- CSTF3 (cleavage stimulation factor subunit 3)
- AP1B1 (adaptor related protein complex 1 subunit beta 1)
- DCP1A (decapping mRNA 1A)
- H2AC25 (H2A clustered histone 25)
- STEEP1 (STING1 ER exit protein 1)
- MTG1 (mitochondrial ribosome associated GTPase 1)
- PMEPA1 (prostate transmembrane protein, androgen induced 1)
- EFNA3 (ephrin A3)
- MAMLD1 (mastermind like domain containing 1)
- CEP85 (centrosomal protein 85)
- ZKSCAN4 (zinc finger with KRAB and SCAN domains 4)
- FAM174C (family with sequence similarity 174 member C)
- SIGLEC15 (sialic acid binding Ig like lectin 15)
- NECTIN2 (nectin cell adhesion molecule 2)
- ZNF354A (zinc finger protein 354A)
- KAT2A (lysine acetyltransferase 2A)
- TMED1 (transmembrane p24 trafficking protein 1)
- IL2RB (interleukin 2 receptor subunit beta)
- IFIT3 (interferon induced protein with tetratricopeptide repeats 3)
- LZTR1 (leucine zipper like post translational regulator 1)
- CDC45 (cell division cycle 45)
- RNF167 (ring finger protein 167)
- BTNL3 (butyrophilin like 3)
- MANSC1 (MANSC domain containing 1)
- KLF11 (KLF transcription factor 11)
- FHIP2B (FHF complex subunit HOOK interacting protein 2B)
- ANKRD11 (ankyrin repeat domain 11)
- DECR2 (2,4-dienoyl-CoA reductase 2)
- WWC2 (WW and C2 domain containing 2)
- MOXD1 (monooxygenase DBH like 1)
- EHD3 (EH domain containing 3)
- DPH2 (diphthamide biosynthesis 2)
- RBMS3 (RNA binding motif single stranded interacting protein 3)
- P3H1 (prolyl 3-hydroxylase 1)
- COMMD10 (COMM domain containing 10)
- MTARC1 (mitochondrial amidoxime reducing component 1)
- FOXA1 (forkhead box A1)
- ADM2 (adrenomedullin 2)
- MOGS (mannosyl-oligosaccharide glucosidase)
- RBM38 (RNA binding motif protein 38)
- GSTK1 (glutathione S-transferase kappa 1)
- SPAG7 (sperm associated antigen 7)
- PLEKHJ1 (pleckstrin homology domain containing J1)
- TINF2 (TERF1 interacting nuclear factor 2)
- WDCP (WD repeat and coiled coil containing)
- SLC29A3 (solute carrier family 29 member 3)
- NXPH4 (neurexophilin 4)
- HMOX1 (heme oxygenase 1)
- DYSF (dysferlin)
- SLC4A2 (solute carrier family 4 member 2)
- DKFZP586I1420 (uncharacterized protein DKFZp586I1420)
- ECD (ecdysoneless cell cycle regulator)
- CEP70 (centrosomal protein 70)
- EEIG1 (estrogen-induced osteoclastogenesis regulator 1)
- ZW10 (zw10 kinetochore protein)
- MBIP (MAP3K12 binding inhibitory protein 1)
- PPT2 (palmitoyl-protein thioesterase 2)
- PADI1 (peptidyl arginine deiminase 1)
- SURF2 (surfeit 2)
- TMEM53 (transmembrane protein 53)
- C1orf115 (chromosome 1 open reading frame 115)
- GSTZ1 (glutathione S-transferase zeta 1)
- RABGGTA (Rab geranylgeranyltransferase subunit alpha)
- TWSG1 (twisted gastrulation BMP signaling modulator 1)
- PIK3R2 (phosphoinositide-3-kinase regulatory subunit 2)
- NDE1 (nudE neurodevelopment protein 1)
- EVPL (envoplakin)
- DDX54 (DEAD-box helicase 54)
- RPS6KA4 (ribosomal protein S6 kinase A4)
- MACROD1 (mono-ADP ribosylhydrolase 1)
- HLA-DMB (major histocompatibility complex, class II, DM beta)
- ATP2C2 (ATPase secretory pathway Ca2+ transporting 2)
- CHAC1 (ChaC glutathione specific gamma-glutamylcyclotransferase 1)
- SLC35E3 (solute carrier family 35 member E3)
- PTPN3 (protein tyrosine phosphatase non-receptor type 3)
- SHPK (sedoheptulokinase)
- PCTP (phosphatidylcholine transfer protein)
- TCTN2 (tectonic family member 2)
- YJU2B (YJU2 splicing factor homolog B)
- IGFBP2 (insulin like growth factor binding protein 2)
- NAT9 (N-acetyltransferase 9)
- CCNO (cyclin O)
- RAP1GAP2 (RAP1 GTPase activating protein 2)
- RHPN1-AS1 (RHPN1 antisense RNA 1)
- PSG4 (pregnancy specific beta-1-glycoprotein 4)
- ZNF281 (zinc finger protein 281)
- ZNF532 (zinc finger protein 532)
- DYNC1I1 (dynein cytoplasmic 1 intermediate chain 1)
- RPAP1 (RNA polymerase II associated protein 1)
- SSR3 (signal sequence receptor subunit 3)
- METTL22 (methyltransferase 22, Kin17 lysine)
- MNAT1 (MNAT1 component of CDK activating kinase)
- KIF20B (kinesin family member 20B)
- RRP1 (ribosomal RNA processing 1)
- UIMC1 (ubiquitin interaction motif containing 1)

Set: hexamethonium bromide-1901
